CPC006 NCIH508 6H-pi 103 hydrochloride-11.1
Homo sapiens, Enrichr library LINCS L1000 Chem Pert

Set type: genes differentially expressed after treatment with a drug or compound
Resource: https://clue.io/

Up-regulated or higher (96):
- TMEM144 (transmembrane protein 144)
- SLC29A1 (solute carrier family 29 member 1 (Augustine blood group))
- HTR3A (5-hydroxytryptamine receptor 3A)
- FOXM1 (forkhead box M1)
- APEH (acylaminoacyl-peptide hydrolase)
- DTNA (dystrobrevin alpha)
- CEP104 (centrosomal protein 104)
- WFDC8 (WAP four-disulfide core domain 8)
- ATG3 (autophagy related 3)
- RENBP (renin binding protein)
- GAS2 (growth arrest specific 2)
- ATXN2L (ataxin 2 like)
- NPHS2 (NPHS2 stomatin family member, podocin)
- HEMK1 (HemK methyltransferase 1, mitochondrial release factors N(5)-glutamine)
- DECR2 (2,4-dienoyl-CoA reductase 2)
- CACNA1I (calcium voltage-gated channel subunit alpha1 I)
- ARHGAP28 (Rho GTPase activating protein 28)
- C1QB (complement C1q B chain)
- PRKG1 (protein kinase cGMP-dependent 1)
- COL4A3 (collagen type IV alpha 3 chain)
- ELF5 (E74 like ETS transcription factor 5)
- HAVCR1 (hepatitis A virus cellular receptor 1)
- TCOF1 (treacle ribosome biogenesis factor 1)
- CRHR2 (corticotropin releasing hormone receptor 2)
- INVS (inversin)
- IL16 (interleukin 16)
- FGA (fibrinogen alpha chain)
- CD86 (CD86 molecule)
- ADD3 (adducin 3)
- ARL2BP (ARF like GTPase 2 binding protein)
- STUM (stum, mechanosensory transduction mediator homolog)
- EPS8L1 (EPS8 signaling adaptor L1)
- DNASE1L1 (deoxyribonuclease 1 like 1)
- ABCD3 (ATP binding cassette subfamily D member 3)
- SMYD3 (SET and MYND domain containing 3)
- KBTBD11 (kelch repeat and BTB domain containing 11)
- IGFBP1 (insulin like growth factor binding protein 1)
- RABGAP1 (RAB GTPase activating protein 1)
- UTP25 (UTP25 small subunit processome component)
- ISG20L2 (interferon stimulated exonuclease gene 20 like 2)
- XYLB (xylulokinase)
- CNPPD1 (cyclin Pas1/PHO80 domain containing 1)
- TESK1 (testis associated actin remodelling kinase 1)
- RNASEH2A (ribonuclease H2 subunit A)
- ITGB2 (integrin subunit beta 2)
- KLK10 (kallikrein related peptidase 10)
- AURKA (aurora kinase A)
- PAPPA2 (pappalysin 2)
- CLU (clusterin)
- CLN8 (CLN8 transmembrane ER and ERGIC protein)
- CDK1 (cyclin dependent kinase 1)
- ABHD6 (abhydrolase domain containing 6, acylglycerol lipase)
- ARMCX6 (armadillo repeat containing X-linked 6)
- HTATSF1 (HIV-1 Tat specific factor 1)
- RNF34 (ring finger protein 34)
- GALR2 (galanin receptor 2)
- APOA1 (apolipoprotein A1)
- PMPCB (peptidase, mitochondrial processing subunit beta)
- PTPN21 (protein tyrosine phosphatase non-receptor type 21)
- ACSF2 (acyl-CoA synthetase family member 2)
- CLTB (clathrin light chain B)
- CRTAP (cartilage associated protein)
- ULK2 (unc-51 like autophagy activating kinase 2)
- PTPN13 (protein tyrosine phosphatase non-receptor type 13)
- NOP14-AS1 (NOP14 antisense RNA 1)
- TRIM3 (tripartite motif containing 3)
- ALDH1A3 (aldehyde dehydrogenase 1 family member A3)
- ZFAND5 (zinc finger AN1-type containing 5)
- CHCHD7 (coiled-coil-helix-coiled-coil-helix domain containing 7)
- KNL1 (kinetochore scaffold 1)
- PPFIBP2 (PPFIB scaffold protein 2)
- ADCK2 (aarF domain containing kinase 2)
- VCL (vinculin)
- PPIA (peptidylprolyl isomerase A)
- PPP6R1 (protein phosphatase 6 regulatory subunit 1)
- NRXN2 (neurexin 2)
- DNAI2 (dynein axonemal intermediate chain 2)
- SLC38A7 (solute carrier family 38 member 7)
- P2RY2 (purinergic receptor P2Y2)
- OLFML2B (olfactomedin like 2B)
- C1QA (complement C1q A chain)
- ACKR4 (atypical chemokine receptor 4)
- ATXN3 (ataxin 3)
- CDKL3 (cyclin dependent kinase like 3)
- PRMT2 (protein arginine methyltransferase 2)
- IQCH (IQ motif containing H)
- NPHS1 (NPHS1 adhesion molecule, nephrin)
- ENSA (endosulfine alpha)
- FGFR1 (fibroblast growth factor receptor 1)
- NCKAP1 (NCK associated protein 1)
- ART3 (ADP-ribosyltransferase 3 (inactive))
- TAF7L (TATA-box binding protein associated factor 7 like)
- GM2A (ganglioside GM2 activator)
- AZGP1P1 (AZGP1 pseudogene 1)
- PLSCR2 (phospholipid scramblase 2)
- KIR2DL2 (killer cell immunoglobulin like receptor, two Ig domains and long cytoplasmic tail 2)

Down-regulated or lower (139):
GATA3, CBX8, COPS8, CCHCR1, NPRL2, GALNT1, DOCK6, PIN1, MAPKBP1, B4GALT4, ADSS2, RARB, MAPKAPK5, ERLIN1, HTR5A, HNRNPH2, DYRK2, IL15, PLA2G4A, ACAT2, CAMLG, XPNPEP2, TM4SF1, CREBBP, DLEC1,
RXYLT1, DUSP21, JADE2, PMPCA, OGFOD3, DBP, PSME3IP1, AGPAT1, ADK, CREB3L1, LIN7A, ABCG1, NFE2L2, OPLAH, CROCC, NPBWR2, PCBD1, CWH43, ATP6V1C1, C6orf47, CASP5, PMP22, BMP7, ARTN, TPD52L2,
MNAT1, DYNLL1, APOOL, RSRP1, RBM6, CTNNA1, GCLM, ABCC6, CHRNG, KRT5, H3-3B, HDC, HMBS, GABRG2, APOE, ABR, ATP2B2, USP1, EDNRA, ALX3, RBM15B, AMIGO2, COPS7B, E2F2, DUSP3,
CDK18, ALCAM, ADAMTS9, BACE2, ASRGL1, DEDD, CACNB1, HADHB, ASB4, CGGBP1, ETF1, CALCOCO1, TOMM70, AOX1, ARHGAP11A, ADAM5, LAMA3, EPHB3, PLEKHJ1, IQGAP1, ITGB3, KHDC4, BECN1, SGF29, ADRB2,
NR2F6, ATP6V0E1, CREBZF, CERS4, CYB5B, ESR1, IFNA2, PNLIPRP2, TMEM132A, RAI14, TMEM258, EPS8, CPS1, TMEM109, ADM, CTTN, HGFAC, IGF1R, C2CD2, OGG1, ELK4, DECR1, FRZB, CLCN7, GYG2,
AGL, MSRA, ALOX5AP, CDHR1, CD24, ST3GAL6, MARS1, ARFGEF1, ARID4B, INPP1, FBXW10B, B4GALT1, LSR, ASPN
